Organism: Homo sapiens
Source: Harmonizome dataset NIBR DRUG-seq U2OS MoA Box Gene Expression Profiles
Set type: drug perturbation
Association: gene-drug perturbation associations by differential expression of gene following drug perturbation
Measurement: gene expression by RNA-seq

Increased expression (1):
- PPDPF (pancreatic progenitor cell differentiation and proliferation factor)

Decreased expression (19):
- ATP6AP1 (ATPase H+ transporting accessory protein 1)
- OPLAH (5-oxoprolinase, ATP-hydrolysing)
- CAPZA1 (capping actin protein of muscle Z-line subunit alpha 1)
- BZW1 (basic leucine zipper and W2 domains 1)
- TMSB10 (thymosin beta 10)
- JPT1 (Jupiter microtubule associated homolog 1)
- CDR2 (cerebellar degeneration related protein 2)
- ISCA1 (iron-sulfur cluster assembly 1)
- TMEM165 (transmembrane protein 165)
- SERF2 (small EDRK-rich factor 2)
- ABHD15 (abhydrolase domain containing 15)
- CSTF1 (cleavage stimulation factor subunit 1)
- PCID2 (PCI domain containing 2)
- LDB2 (LIM domain binding 2)
- VASP (vasodilator stimulated phosphoprotein)
- ANAPC13 (anaphase promoting complex subunit 13)
- ANXA3 (annexin A3)
- RAD23A (RAD23 nucleotide excision repair protein A)
- LETM2 (leucine zipper and EF-hand containing transmembrane protein 2)

Set: AD-50-WA90_1uM
Dose=1uM, Sulfanilamide, MEK1 Inhibitors targeting CA1, CA3, CA4, CA5A, CA8, CA11, CA5B, CA10 (Novartis, 5333)
Link: https://pubchem.ncbi.nlm.nih.gov/compound/5333
